Organism: Homo sapiens
Source: Enrichr library LINCS L1000 Chem Pert
Set type: genes differentially expressed after treatment with a drug or compound
Resource: https://clue.io/

Up-regulated or higher (155):
ACSBG1, AIRIM, ALDH7A1, AMBP, ANKRA2, ANKRD36BP2, AOC2, APBB2, APOOL, ARF3, ARHGAP11A, ARHGAP33, ARHGAP35, ARID1A, ARSD, ASMTL, ATXN2L, B9D2, BABAM2, BAIAP2, BAP1, BAX, BCL7A, BCL7C, BEST2,
BEX4, BMP10, BMP15, C11orf71, C1orf116, C1orf54, CALCRL, CARD8, CCDC59, CCL11, CCL25, CCNA1, CCND2, CD164, CD44, CDC14A, CDK13, CDKN2A, CDS2, CEP104, CEP164, CFAP298, CHRD, CNPPD1, COCH,
COL1A1, COL2A1, CPN2, CSNK1G2, CST8, CYP2A7, CYP51A1, DDX42, DENND6B, DHRS12, DHX15, DMTN, DNAAF2, DNAJC6, DR1, DSN1, DST, DYRK2, DZIP1, ECH1, EEF1E1, ELAC2, EN1, F7, FAM174C,
FGFR2, FLII, FSTL3, FYN, GADD45A, GALNS, GGCX, GHR, GLP2R, GNAI3, GOLGA1, GPR107, GPX3, GTPBP3, GUF1, GULP1, H2BC4, HCG4B, HDGFL3, HEMK1, HERC6, HFE, HNF4G, HNRNPA3, HNRNPL,
HOMER2, HTATSF1, ICAM3, IGFBP1, IGLL1, IL22RA1, ITPR1, JMJD1C, JUN, KCND2, KCNF1, KCNK1, LILRB3, MAP3K4, MPC2, MPIG6B, NFIB, NOP10, NOP14-AS1, NPTN, ODR4, OLFML2B, PBX1, PLSCR2, PLSCR3,
PLXDC1, PLXNA1, PNP, PPP1R17, PRCP, PTPN22, PTPRF, PTPRO, RAB3GAP2, RASL12, RASSF8, REX1BD, RNASEH2A, RPS6, SLC17A7, SLC29A1, SORBS3, ST8SIA3, TAF1A, TBC1D9B, TCF3, TEDC2, TLCD3A, TRIM13, UBTD1,
UTP14A, VAPB, VCAM1, VGLL4, VWA7

Down-regulated or lower (167):
OR2W1, DNAH17, ADM, DNAI2, COBLL1, AKT3, LOC1720, SMNDC1, PMAIP1, RNMT, PUS7L, DHRS7B, COPZ1, EP300, ERAP1, POP4, GNB1, ERGIC3, ANK1, DCAF11, PMP22, ITGA8, CASKIN2, CHD3, LBR,
FGA, HLTF, RPAP1, IPO9, BCLAF1, CRYBB1, SH3BP5, STAT5B, GNG5, ANKRD12, ARHGAP25, SIGLEC8, ATP2A3, BAIAP3, GLOD4, ELK4, FOXM1, CHRNA4, MTCL1, TMEM243, ATP8B2, ZNF365, CTSD, EIF1AX, COX7B,
EIF4G1, ARMH3, TMEM258, TAPBPL, GDI2, CLEC4M, P3H2, ANXA2P2, NPR2, CFAP410, CCDC15, ANK2, PTMA, KCND3, JMJD6, CCL5, MAP4K4, CGGBP1, CDC14B, BMP6, DCAF6, SPICE1, PIGB, AASDHPPT, AP3S2,
TRAPPC10, ATP5PD, BRCA2, PRDX6, FUBP1, GATA3, DNAJC4, PRL, GABRR2, SNHG32, APOB, C12orf43, PSPH, ASCL1, ERLIN1, CLN3, GBE1, AK2, ADRA1A, CDHR1, B3GALT1, BAIAP2L2, MISP, CRB1, ADCK2,
ASPH, KPNB1, AQP1, BCAT2, C6orf62, ALDOB, ATP6V1D, TPK1, FPGT, FBXO11, GPRASP3, DNAJB4, DENR, NELFB, PDIA3, AQP8, DBP, CCZ1, CDSN, HOXD10, EMX1, AIMP2, EPHA3, ECHDC1, ATP9A,
LAMB4, CLDN18, ENTPD7, DFFB, CRISP3, NOC2L, COIL, NPBWR2, PTPRA, CABIN1, SCP2, EHMT1, ZNF148, MYO1F, SGF29, KYAT3, BIN1, CD86, B4GALT3, ELP5, JPT2, OR7C1, DHDDS, CROCCP3, CD81,
DDX27, LINC00574, EPS8, BICD2, TMCO1, IL16, METTL4, CRIM1, USP14, CCT3, DSP, HIKESHI, BTBD7, COX7A2, AGO2, BLK, FDFT1

Set: CPC014 A549 24H-ei-155-10.0
